NN-Dimethylformamide-700 mg/kg in Saline-Rat-Liver-3d
Rattus norvegicus, Enrichr library DrugMatrix

Set type: genes differentially expressed in rat or human cells and tissues after a compound
Resource: https://ntp.niehs.nih.gov/drugmatrix/

Up-regulated or higher (326):
Abcb11, Abcb6, Abcc2, Abcc6, Abtb2, Acaa1b, Acaa2, Acad8, Acadl, Acadvl, Acsl4, Adam10, Adam15, Adh1c, Adh4, Adora1, Adora3, Adra1b, Adra1d, Adra2b, Aif1, Akap4, Akr7a3, Alad, Alb,
Alpk3, Amacr, Anapc2, Aox1, Ap2m1, Apoa1, Apoa2, Apoe, ARD1, Arhgap8, Arl4a, Asgr2, Asic3, Asxl1, Tat, Atp5mc2, Atp5pb, Atp5po, Atp6v1c1, Atp7b, Baat, Babam2, Banf1, Bet1, Bloc1s2,
Bsg, C18h18orf32, C5h1orf210, Ca3, Capn15, Capn9, Cavin3, Ccng1, Ccr5, Cd302, Cdc45, Cdh1, Ces1c, Chd3, Chrna1, Chst10, Churc1, Cisd1, Cisd3, Clpp, Cnn3, Coa5, Copb2, Cops4, Cops9,
Cox7b, Cpn1, Creb1, Ctsl, Cyb5a, Cyp1a1, Cyp1b1, Cyp2e1, Dao, Dapk1, Dctpp1, Ddx24, Dhrs1, Dmac1, Dnajc15, Dnajc3, Dusp2, Ebf1, Eef1b2, Eif2s1, Enpp2, Epcam, Ephx1, Ephx2, Erp29,
Faap24, Fabp7, Fcna, Fkbp11, Fkbp1a, Flna, Foxa3, Fth1, Gatad2b, Gclm, Gda, Gdf15, Gfra3, Ghdc, Glod5, Glyatl2, Gorasp1, Gpha2, Gpnmb, Grm7, Grn, Gss, Gsta2, Gstm1, Gsta3, Gstp1,
Gstt3, Gys2, Haao, Hadhb, Herpud1, Hmga2, Hp, Hpn, Hprt1, Hsd17b2, Hspa8, Iah1, Ibsp, Igfbp2, Immt, Isyna1, Itm2c, Jade1, Jtb, Katnbl1, Kcna2, Kcnj5, Khk, Klc4, Pnp,
Kmt2b, Lage3, Lamp1, Lamtor1, Ldha, Leng9, Mag, Map2k5, Marf1, Mat1a, Mat2b, Mbl1, Mcpt1, Mgat3, Mgmt, Micu2, Mrpl17, Mrpl28, Mrps33, Mrps5, Mtarc2, Myd88, Naxe, Ndufaf8, Ndufb11,
Ndufb8, Nedd8, Nipsnap1, Nlgn2, Npc2, Npm1, Nqo1, Nr0b2, Nsa2, Numb, Odc1, Orm1, P2rx2, Pabir1, Papss1, Pbld1, Pcna, Pcsk7, Pcyt1a, Pfdn1, Pgam1, Pgap6, Pgrmc1, Pip5k1c, Pkd2,
Pklr, Plac8, Pld2, Pola2, Polr2i, Pon1, Popdc2, Ppm1f, Prdx1, Prdx2, Prodh2, Prpsap2, Psma6, Psmb10, Psmb3, Psmb7, Psmd11, Psmd13, Psme1, Ptgr1, Ptpn7, Pts, Puf60, Rab11a, Rack1,
Rai14, Rexo2, RGD1564906, Rhoc, Rpl10a, Rpl18, Rpl32, Rpl39, Rps10, Rps11, Rps15, Rps17, Rps19, Rps20, Rps3a, Rps6, Rps8, Rraga, Rrp7a, RT1-Da, S100a4, S100b, Sars1, Scn4a, Sdc2,
Sdf2l1, Sds, Sec11a, Selenop, Serp1, Serpina10, Serpini2, Sert1, Setd1a, Sfr1, Sh2b1, Shmt2, Slc14a2, Slc17a5, Slc22a1, Slc22a7, Slc25a30, Slc2a5, Slc6a18, Slc7a12, Slc7a9, Slk, Slpi, Smad5, Sms,
Sod1, Sparc, Spcs3, Spon2, Spp2, Sptbn1, Srsf5, Stat2, Stx1b, Tacr1, Tceal9, Tcp1, Tln2, Tmem126a, Tmem14c, Tmem256, Tmem50a, Tmt1a, Tnf, Tpsb2, Tpt1, Trnt1, Tst, Ttn, Tubb4b,
Txn1, Tyrobp, Ubald1, Ube2b, Ube2l6, Ubl4a, Ugp2, Ugt2b15, Unc50, Uqcrc2, Urah, Use1, Uso1, Usp18, Usp2, Usp3, Uxt, Vamp4, Vdr, Vps29, Vps51, Wfdc2, Ywhag, Zeb1, Zp3

Down-regulated or lower (274):
Gk, Csrp1, Csad, Ccdc47, Uqcrh, Hacd2, Ethe1, Cela1, Fasn, Tgoln2, Ahcy, Mdh2, Cmpk1, Auh, Sypl1, RGD1561181, Bkgd, Sdf4, Nipsnap3a, Cycs, Kank1, Itih3, Mif, Rida, Sdhd,
Fah, Pigr, Mgat4b, Apcs, Dnaja2, Os9, Pcbp1, Psme2, Ang, Pttg1ip, Cdo1, Srd5a1, Gckr, Ankrd13c, Tmed2, Fmo1, Fabp1, Adhfe1, G6pc1, Carhsp1, Gls2, Pecr, Tm4sf4, Zc3h15-ps3, HSD3B,
Son, Insig2, Kynu, Atp5mc1, Aadac, Mpnd, Cideb, Tmed9, Tsc22d1, Tmem150a, Pnrc2, Enpp3, Cyp4f6, Rnf130, Rnase4, Nfib, Nit2, Cyp2c22, Stard10, Serpina3c, Adtrp, Ndufb7, Cpb2, Slc39a8, Dgat2,
Nsdhl, Fetub, Pgrmc2, Rbp1, Wbp2, Lcat, Ndufa5, LOC120101643, Echs1, Gamt, Fbp1, Serpina11, RGD1565157, Ctsc, Zfp36l1, Ugdh, Rnasek, Dhtkd1, Lhpp, Icam1, Psma2, Vegfa, Rab5if, Arl8b, Raly,
Tmem97, Rpl12, Aldh6a1, Selenof, Ndufb10, Itih4, Stard7, Smpd1, Tmem53, F10, Tars1, Ccl6, Nme2, Mtarc1, Mpc1, Gc, Cpt1a, Ppp1r3c, Ebp, Lamp2, Atp5f1a, Chpt1, Apoa5, Gabarap, Serpind1,
Rarres2, Cyp2c6, Otc, Gnmt, Dstn, Tmem176a, Pxmp2, Ei24, Agt, Prodh1, Fgb, Crot, Acly, Dpys, Tomm22, Snw1, Ldhal1, Gjb1, Acat1, Pck1, Comt, Rcbtb2, Napa, Ebpl, Mst1,
Aadat, Etfb, Dcxr, Lamtor2, Notch2, Park7, Cd14, Sult1e1, Ndufv2, Cxxc5, Serpina3n, Cyp2a2, Rcl1, Osgin1, Ndufa3, Prelid1, Hspa5, Apoc1, Pdia3, Cept1, Havcr1, Rpl6, Pemt, Plpbp, Wbp1l,
Ftcd, Akr1c14, Clta, Tollip, Proc, Cyp1a2, Atp5f1d, Gbe1, C4bpb, Ece1, Pacc1, Avpr1a, C3, Ndfip1, Pkdcc, Grhpr, Hnrnpk, Vdac3, Upb1, Slc10a1, Dmgdh, Scp2, Cdc50a, Shfl, Cyp51,
Cpq, Lipc, Serping1, Ninj1, Atp5mc3, Bckdhb, Man1a1, Hspe1, Cp, Reep6, Pnrc1, Cfi, Slc6a13, Psmc2, Slc19a2, Fads1, Cth, Oaf, Pah, Cd74, Pgk1, Stac3, Vkorc1, Phb2, Secisbp2l,
Fmo5, Hsd17b6, Akr1d1, Esd, Tmbim6, Fmo3, Pon2, Ubl3, Cyp3a18, Atp5f1c, Hrg, Nrep, Mal2, Cebpa, C4bpa, As3mt, Glul, Clpx, Marchf6, Cbs, Nudt4, Sigmar1, Nt5e, Vtn, C2,
G0s2, Hibadh, Plg, Asgr1, Acss2, Tm9sf2, Smim14, Acadm, Mxd4, Ptpn11, Tsku, Hadh, Cyp3a23-3a1, Sult1a1, Sult2a1, Acsl1, Eef2, Mrps16, Sc5d, Uba2, Mrps12, Ndufb5, Serpina3m, Tram1
